Screen: Phagocytosis genes in U-937
Species: Homo sapiens
Database: BioGRID ORCS
Description: Authors exposed cells to zymosan (yeast cell wall particles) conjugated to magnetic 30 nm diameter iron oxide nanoparticles then used magnetic selection and sequencing to identify cells where particle uptake (phagocytosis) was affected.|gRNAs with positive combo effects are enriched in the magnetically bound fraction and represent genes that are necessary for efficient phagocytosis. gRNAs with negative combo effects are depleted in the magnetically bound fraction and represent genes that inhibit phagocytosis.
Cells: U-937 (Lymphoma Cell Line)
Setup: Timecourse, 5 Days
Phenotype: phagocytosis
Library: Bassik Human CRISPR Knockout Library (CRISPRn, knockout, Cas9)
Format: Pool, phenotype screen
Genes scored: 20506
Analysis: CasTLE
Hit criterion: Score.1 (CasTLE Score) > 21.2
Study: Haney MS (2018), PMID 30397336

Hits (260):
MAPK1 NHLRC2 PRKCD TLN1 PLEK PRKD2 ITGB2 FERMT3 PRKCB CERS2 NCKAP1L SHOC2 SUCNR1 ZMYND8 PTPN7 ABI1 UBE2L3 JUNB FADD ELOVL1 RIT1 SRSF6 USP22 RP11-45M22.4 LZTR1
RASA2 DOCK2 BRAP CYRIB KCTD5 GAB1 ACTR3 FBXO11 STT3A TRAPPC2L ACTR5 CDK2 STUB1 SUPT20H ARNT JAK1 PPP6R1 CSF2RB KAT6A BCL2A1 ARPC2 ERP44 ACTR2 CREBBP AMBRA1
DNAJA1 AHR LRRC8A BSG NF1 SPPL3 ARAF UQCC3 MTA2 TRERF1 CCNC PPP1CC KAT2A CYFIP1 RRAGA ARPC3 SENP8 KRAS FURIN TRBV27 RPS6KA3 SLC35B4 DAZAP1 C19orf25 BCL11A
SUPT7L QKI TRAF6 HAPSTR1 STMN1 KIF23 TADA2B SDHC TSLIG3B MEF2D GNAI2 IRF8 TAF5L APEH MAP2K3 LARP4 RPRD2 RPS6KA1 RGSL1 AIP ZDHHC5 ARPC4-TTLL3 STIP1 CSK MBNL1
HPS6 CYB5R4 RACGAP1 UBL5 SPRED2 AFF2 JAK2 SEPTIN7 GPHRB ZBTB2 ERCC3 LMBRD1 UBE2K RPL24 ARIH2 CSF2RA SH3GL1 SLC52A2 NUP160 FLCN PIK3R5 NMNAT1 GFI1 RREB1 GNE
REXO1L1P FOXP4 UTP15 BCL6 GAB3 LAMTOR3 MS4A8 KDM1B KIFBP AKT1 FNIP2 RSU1 USF2 TRAF3 AP2A1 TBL1XR1 CRCP PSMB4 OR4A16 DEPDC5 SCO1 RAB7A FLII PDZK1IP1 GATAD2B
AHSA1 SETD1A LINC00999 CCDC32 HNRNPR ANAPC7 RHBDF2 ELAVL1 API5 BIN2 EIF2B1 AC025278.1 ZRANB1 RP11-512M8.5 MLLT1 CBLC CUL5 SCD RRAGC HGH1 TEN1 PLAA GNB1 HACD2 IRF2BP2
TECR STT3B FOXJ3 GADD45B RCOR1 ELOVL5 RIC8A TRAF3IP3 ABCD1 UBTF SFPQ CFAP144P1 MYD88 ELF4 XRN1 RP11-73M18.2 SLC35B2 PSMD13 PSMD3 TMEM230 FDX1 QPCTL NFRKB LAMTOR4 TAF6L
ATF6 GOLGA7 SCYL1 RUMY1 TENT4B INTS15 XPO5 PPP1CA ARHGAP4 RBM12 INO80 ATP5F1D UBE2F RBBP4 ZWINT MED6 PITRM1 CARM1 OR7D2 EML2-AS1 MYB MASTL RP11-321N4.5 TLE3 RARA
ACTB ICMT MAX IFNA7 CBX3 POP5 SNRPF CR769776.1 GZMA GJC3 CSNK1A1 SLC66A3 EIF4EBP1 PDZD11 MEN1 ZFAND5 LIMS4 USE1 H3C15 ARPC4 POLD3 XPOT BRK1 DLST SLC38A2
WARS1 B4GALNT2 RAB44 KSR1 PADI1 GGNBP2 MAPK6 LRRC37A2 ADGRA2 KDM1A
